Organism: Homo sapiens
Source: KEA3, L1000FWD kinase drug targets library
Content: genes that change under drugs that target the kinase (L1000)

Genes (447):
CDA, PTPRC, EYA2, QSOX1, GIMAP6, KRT15, RTN4, FBXL12, SEMA3C, GMPR, SMAD3, DAPK1, ABCC3, ADGRG6, CCN5, GZMH, PRG2, DPYSL3, GDI2, MAOA, TRA2A, TCEAL2, ENTREP1, CAMP, SRSF6,
VAMP1, GPX7, MAPKAPK5, CHN2, SLC31A2, RPP38, TNFAIP8, SAT1, EPB41L1, SAMD4A, JUNB, FCHO1, PCMTD2, FN1, PRSS2, CCR7, TSPAN8, MIS18BP1, MYBPC1, CCNA2, PPFIBP2, MAN1A1, ST3GAL5, TFAP2A, NT5DC2,
AHNAK2, SLC2A4RG, CTSC, STK26, DYNLRB1, HIVEP2, MXRA5, CA2, FCGBP, COL4A2, GPI, SFRP4, NID1, FOS, SET, RNF128, MT1M, ALPL, UGT2B15, SYT1, TULP3, SLC38A1, TNFAIP6, VAMP8, RSL1D1,
SLC12A2, PDLIM5, LMO2, IFI27, LGALS3BP, EIF5B, ZNF217, PHLPP1, KRT6B, NSG1, H1-2, BICD1, PEG10, MX1, SPARC, LAPTM4B, CCL2, ANK3, HEY1, RDX, MINDY1, JAG2, EPB41L3, STS, LAMP1,
SMNDC1, MAP2K6, CSE1L, CLEC2B, MT1X, BIN1, MT2A, SLC4A4, WNT4, GATA6, FOLR1, SERPINB5, F2RL1, GNA15, TRIM22, GOLM1, HIP1R, DMBT1, SVIL, COMT, WDTC1, FUT8, DSG2, TFRC, CDC42,
PHC1, ALDH1A3, EPB41L2, DUSP22, PIEZO1, ACSL3, BLVRA, CYCS, REG1A, ADGRL2, RAB13, FSTL1, PIP, FZD10, CNPY3, PROM1, CST1, AP1S2, DARS1, TUBB6, CDC123, PTGER4, JCHAIN, F3, CCT5,
MT1E, CD59, MID1, FGL2, CDKN1B, MTMR11, CSRP2, DHRS11, PGK1, NTS, DTX4, ACP3, TM4SF1, COL6A2, CYP1B1, TGFBR2, IL1RAP, TNS3, CD40, SCG5, TGM2, TPCN1, PBX2, ASAP2, KLK2,
HOOK2, SOX17, LTBP1, NME4, KLK3, NBPF10, SLC2A3, EXT1, GPM6A, PNP, CTBP2, PEG3, DZIP3, APOBEC3G, IFIT1, DNAJC12, ADCY2, P3H2, CPD, RNASE6, CCNG2, CPS1, MGP, SIK1, PSPH,
SPINK1, H2AC8, PLA1A, RFC5, MAP7, SLC26A2, VAT1, PLEK2, HMG20B, SHTN1, ZDHHC6, CLIC3, FXR1, SERPINE2, GCLM, ADAT1, IGFBP7, CUL4B, CCL5, BEX3, IGFBP1, REG3A, SPRED2, PDGFRL, ACAA2,
CRISP3, FOLH1, ALOX5, RBM34, CFD, CSNK1D, PECR, CNR1, LIMA1, EPN2, CES2, PSD3, ZDHHC11, CAPN9, MAPT, FADS1, TOX3, SOSTDC1, TFPI2, ATF3, CBS, ITGB4, MT1H, CBR3, NME1,
SH3BP5, MVP, KLK5, FLI1, PNKP, FUT9, SCGB1D2, SHC1, ABCF1, IL1RN, JUP, YTHDF1, EDNRA, COPS7A, SCGB2A2, SMARCA1, CLC, PDXK, PITX1, SCGB2A1, FOSB, SIM2, GTPBP8, TGFBR3, ANG,
LGALS4, CALR, S100A12, MMP7, MSMB, THBS4, SMYD2, ACTR2, DPT, PTPRE, GNS, ITGA6, PCTP, ETS2, GTPBP4, IGFBP5, GSTA1, PFKP, CA9, INHBA, CD44, UCHL1, SELENOP, CADM1, GPX2,
ACACB, LOXL2, ANXA2, S100P, GSR, SGPP1, CDKN1C, IL20RA, ARHGAP32, MLXIP, MTHFD1, EMX2, KIF1A, TSPAN6, ARMCX2, CD36, TTC3, FABP4, GABRP, AKT3, PLEKHB1, HES1, TST, NMU, CANX,
MT1HL1, ELF1, MFAP2, RPS11, KIFBP, CLDN10, CAPG, CES1, EIF4B, NGRN, TRPM4, DNAJC22, MMP12, PRRX1, SLC16A3, IRX5, TP53BP1, CD38, ADAMDEC1, SRGN, DDX21, PPIF, F12, LPCAT1, PDP1,
PFDN4, KIF14, SDC2, PLIN2, FERMT1, CRELD2, BZW2, SULT1A1, BST2, TGFB1I1, HGSNAT, LRRC17, ROBO1, ZBTB18, ISG20, LOX, MLLT11, ANGPT1, SLC7A5, STX1A, GSTM3, SMPDL3A, MT1G, PTGS1, CDH11,
AGRN, WASHC4, SCPEP1, ALCAM, ELMO2, SCGB1A1, WSB1, CD300A, DHRS3, IL7R, OLFM1, PLOD2, AURKA, LYPLA1, VKORC1, CEACAM1, SCYL3, SPARCL1, SLC16A7, VCAN, SERPINA3, CNIH4, ST6GALNAC2, CCL8, ZFAND6,
VAV3, AUTS2, TCF7L1, SECISBP2L, KRT20, USP7, MOCOS, SST, DIDO1, RGS5, CTDSP2, ATP2B1, PRKCA, IL1R2, PCSK1N, SNX10, UBE2H, TFF1, COBLL1, SFRP1, ARHGEF3, SEC14L1, TXNIP, ITGB1BP1, PRKCZ,
ABL1, CNN3, CP, ARG2, LHX2, SYNGR3, SLC39A6, STEAP1, MT1F, IDO1, MTERF3, CKLF, ARMCX6, POSTN, TYRP1, FA2H, CAPN2, TWSG1, H2AC6, SPEN, SDC1, AOC1

Set: GSK3A.GSK3B.RPS6KB1 CPC003 VCAP 24H:BRD-K76805682-001-05-0:10
